Set: CPC020 MCF7 6H-mebendazole-10.0
Species: Homo sapiens
Database: Enrichr library LINCS L1000 Chem Pert
Set type: genes differentially expressed after treatment with a drug or compound
Resource: https://clue.io/

Up-regulated or higher (39):
CTBP2 ZNF783 HOMER2 FAM153A ACOT9 ZPBP CARMIL1 ZRSR2 ZNF79 FAM149B1 DBI AMACR ZZEF1 BBIP1 CPNE6 HEMK1 SH3BP5 ZNHIT6 JPT2 ADCY2 ZNHIT2 CAP2 LRP3 FOXG1 DBH
ZSCAN16 PRPF18 CHRNG ARHGAP25 NTRK2 SLC27A3 ZNF93 BHLHE40 ZYX ZP2 AGL ZSCAN12 PTGES ALX3

Down-regulated or lower (19):
ABCC6, ABHD2, ANK1, BTN2A1, CAPRIN2, CAPZA2, CDC40, CDH9, CDK19, CLCN6, CLCNKB, CREBBP, DRD1, HTR3A, IL6ST, PAIP1, SATB2, SMIM7, SYNE2
